# Genes Up-Regulated In Motor Vs Somato-Sensory Neurons PMID17005859

Organism: Mus musculus
Source: Enrichr library HDSigDB Mouse 2021
Set type: gene signatures collected for Huntington's disease research
Resource: https://www.hdinhd.org/

Genes (81):
Tra2b Stmn2 Eif3c Rpl19 Sat1 Rps24 Naa35 Rpl38 Rnf115 Hexb Hint1 Ndufb2 Atp6v0b Abhd17a Rpl36 Cox7a2 Rpl12 Ighm Pop5 Ttr Rasa1 Cks1b Aurkaip1 Rpl26 Rpsa
Bud31 C1qbp Rnf227 Dram2 Rps18 Uqcc2 Malat1 Sec61g Nenf Senp2 Bola2 Edil3 Fbxw2 Rpl13 Rps14 Ccni Reep5 Rplp0 Pgp Chchd1 Efemp1 Mrpl42 Rpl37a Clcn3 Ythdf2
Rps10 Gca Uqcrq Ndufa7 Tm6sf1 Vldlr Psmg1 Ndufb10 Rpl22 Blnk Pcp4 Ndufb9 Atxn7l3b Endog Smpdl3a Rps27l Smc5 Clpp Rnf138rt1 Ubl3 Rpl37rt Cplx2 Cops9 Fbxo33 Vps28
Arpp19 Ndufa6 Rpl29 Flot2 Pdcd10 Ube2d3

Study: PMID:17005859
